Screen: Cell-essential genes in GaMG
Species: Homo sapiens
Database: BioGRID ORCS
Description: To identify gene hits at an FDR < 0.05, ORCS estimated FDRs for the CERES Avana dataset using customized gold-standard positive and negative sets of genes. The custom positive set included genes essential in at least 90% of cell lines in both the CERES Avana dataset (PMID:29083409) and the 10 lines included in Bertomeu et al. (PMID:29038160). The custom negative set included genes essential in zero cell lines from one of the two datasets and in <=10% of the other dataset.
Cells: GaMG (Glioblastoma Cell Line)
Setup: Timecourse, 21 Days
Phenotype: cell proliferation
Library: Avana (CRISPRn, knockout, Cas9)
Format: Pool, negative selection
Genes scored: 17670
Analysis: CERES
Hit criterion: Score.2 (FDR) < 0.05
Study: Meyers RM (2017), PMID 29083409

Hits (1900):
PSMA6, UTP4, RAN, SS18L2, CDC123, EEF2, CCT3, PRPF19, SMU1, GINS2, POLR2L, EIF2S1, CDC16, SNRPD1, SARS1, PSMA3, SNRNP200, PSMB3, YARS1, MASTL, KPNB1, POLR2E, KIF11, PSMD7, PSMD14,
RPL23, MAK16, WEE1, PSMA1, DYNLRB1, DBR1, POLR3A, SNRPF, TRMT112, FARSB, ANKLE2, PHF5A, ATP6V0C, NIP7, RPL12, BUB3, TBC1D3C, RPS11, RPL37, AIRIM, POLR1C, RPS9, LYRM4, CDC45, CHAF1B,
PAFAH1B1, VCP, ESPL1, SF3A1, NARS1, NEDD1, NUDT21, WDR18, SPC24, RPS16, TOP2A, PUF60, PSMA5, INTS11, POLR2A, POLR3H, CCT4, DPAGT1, RPL18, TXNL4A, PRELID1, LSM2, CIAO1, ETF1, LRR1,
LTO1, LUC7L3, RUVBL1, PSMA2, RPS6, RPS15A, FAU, CDC23, COPA, PSMB5, OSGEP, RPL11, CDK7, ISCU, SAE1, NEDD8, SOD1, AARS1, WDR82, DDB1, RPL10A, RPS20, PRPF8, COPB2, NCBP2,
ATP6V1B2, TRAPPC3, GGPS1, ALDOA, VPS25, DONSON, PELP1, SRP54, POLE2, PPWD1, CDK1, SRSF2, UBTF, CARS1, RSL24D1, PRMT1, PLK1, MTOR, POLR2I, PRPF31, HNRNPK, DDX55, TARS1, DHX37, EIF4A1,
CIAO3, RABGGTB, RNGTT, PCNA, DNAJC17, FBL, UBL5, PDRG1, KARS1, MTBP, CDCA8, ATP2A2, ANAPC11, DDX49, PRPF38A, RPS29, GINS1, UTP15, RACK1, SNRPB, PDCD2, TUBB, POLE, ALG11, SNRPA1,
RFC2, SF1, LONP1, ARL2, TRNT1, RNPC3, CDC27, MYC, RPS13, SF3B4, TIMM10, WDR43, POLR3B, COPB1, SNRPE, TUBGCP2, RPL8, DDX54, GUK1, CDC20, SBNO1, MED8, SNU13, NCAPD3, XAB2,
PPP2R1A, AURKB, SBDS, SCAP, RPL4, RRM2, SRBD1, CPSF4, XRCC6, CTCF, RUVBL2, ZMAT2, POLR2J, TSR1, ELP6, HAUS5, POLD3, SNRPD2, RAE1, DCTN5, MIS18A, PWP2, TINF2, EIF3A, XPO1,
POP5, SFPQ, PFDN2, NAA50, NSF, TIMELESS, RPL14, PSMA4, RPL18A, MED30, MCM5, SUPT6H, RAD21, GTF2B, ECD, SMC2, RPL7, BIRC5, RPS17, SRSF3, COPS3, RPLP0, RPAIN, TCP1, DHDDS,
ABCE1, RCC1, DMAP1, MED11, POLR3K, SEC13, RPL3, DTL, CHEK1, EIF3G, ELP5, SF3A2, PSMD4, YJU2, RPL17, EIF1AD, TUT1, TBC1D3H, MTREX, SNRNP25, U2AF1, RPL27, CSNK2B, CDK9, DYNC1H1,
RPA1, WBP11, ATP6V0B, DHX33, TONSL, WDR5, RBBP5, CDC7, SYS1, RPS28, SMC3, NCAPH2, MCM4, NOL9, NOP2, GPN1, ACTR2, RABGGTA, POLR1B, DDX56, RPLP2, RPS27A, CENPN, POLR1A, NFS1,
ATP6V1F, RFC3, PSMB4, CSE1L, BUD23, GINS3, DYNC1I2, EPRS1, EIF3CL, RRM1, MCM7, SSU72, RPL24, RPL32, RBM22, USP36, DDX10, PSMA7, ZPR1, AURKA, TRAPPC1, SDE2, POLR2D, THAP1, BRF2,
CCT2, MMS22L, GAPDH, POLR2B, ACTL6A, ORC6, URB1, ANAPC2, GRB2, XRN2, NACA, TTC27, ERH, DAD1, RPS19, CLNS1A, SNAPC1, RBM14, RPS8, EXOSC8, NUTF2, SEC61A1, DPH3, LSM8, CRCP,
NUF2, PABPC1, CDIPT, CHMP6, HARS1, UBR4, DDX47, TRIAP1, ALG2, WDR12, NELFB, RPP21, SLC39A7, UBA2, NHLRC2, RTCB, COPG1, BUD31, CPSF1, PRC1, GTPBP4, SNAPC5, IMP4, NDOR1, COPS6,
RPS3, ILF3, EIF4A3, NUP93, TOP3A, PPP4C, EIF2B3, CDC5L, CRKL, SPOUT1, SF3B3, VARS1, PDCD11, PAK1IP1, HSPA9, MARS1, RPL9, CHCHD4, ALG1, ECT2, SNRNP35, PRIM1, CNIH4, HSPA5, HEATR1,
EIF5, POLR3F, EIF3I, PHB1, RPL19, RPS18, PPP1R12A, TAF1C, NCBP1, ZMAT5, GINS4, KIF18A, COPS5, PRELID3B, GEMIN5, UTP20, SUPT16H, PSMD13, RPL5, MMS19, ELL, ARMC7, MLST8, RANGAP1, CPSF2,
ELP3, PMPCA, PSMG4, NCAPG, DUT, HSPE1, NOP56, POLR2G, IARS2, TBCB, FERMT2, LSM7, CTDP1, PRPF6, HNRNPH1, TANGO6, QARS1, ATP6V1A, CDC42, SNW1, PKMYT1, FCF1, SNAPC3, SMARCB1, RPL7A,
RRP12, HYOU1, MCM2, TBCD, TXN, ELP2, RNMT, NUP205, WDR77, RPL27A, SRSF7, EXOSC4, FOXD4, CLP1, RBM25, RPL13, ATL2, POLR2C, SSRP1, INTS9, RPS12, PHB2, EMC1, RBM8A, IMP3,
PCBP2, URI1, WARS1, YKT6, TOMM22, NOL10, U2AF2, TBL3, PES1, ATP6V1G1, NOC3L, YEATS4, HAUS1, NUP133, INTS3, RPL31, TRAPPC4, RACGAP1, PSMB2, PPA1, ANAPC4, BMS1, TMA16, PSMC3, GSPT1,
SCFD1, TRAPPC11, NDC80, CFAP298, BYSL, SMG1, TTC4, AFG3L2, ITGAV, SNRPG, USP5, WDHD1, GPN3, MBTPS1, NVL, COPE, SART3, RPS25, SACM1L, MIS18BP1, SNRPC, EIF3B, NIFK, RAC1, CHMP2A,
RPS24, DHPS, SLC35B2, TUBG1, SF3B5, TAF6, GTF2H4, PSMB6, CIAO2B, MCM6, WDR55, PAM16, ILF2, NUP85, NUS1, VPS28, CWC22, MED17, NOL6, GTF2E1, MED6, NUP43, WDR3, HINFP, GTF3C6,
CTU2, BRD4, EIF2B2, ZBTB35, ANAPC1, RPP40, NAT10, WDR74, EFTUD2, TAMM41, PRMT5, IPO7, GPN2, EXOSC5, KAT8, WDR75, TRAPPC8, KCMF1, EXOSC6, RPS15, CIAPIN1, RPA3, RPS23, ACTR10, HNRNPL,
KIF23, COPZ1, SNAPC2, ARIH1, CDT1, KIN, ARCN1, CHAF1A, NRDE2, ELAC2, PRPF38B, CHD4, PYROXD1, RSL1D1, PSMC5, PFDN6, SRP68, PABPN1, UBE2I, NOB1, RRN3, AHCTF1, IARS1, NOP10, CCT5,
DICER1, SRSF1, HNRNPC, SAP30BP, EIF2B1, GARS1, EIF3E, FEN1, HS6ST1, RBBP4, EIF5A, RPS2, SGO1, CAPZB, EMC3, ALG14, HSPD1, THOC7, MED4, CHERP, NRF1, SAP18, KRR1, TRRAP, SEH1L,
KANSL3, ISY1, EXOSC10, BANF1, CENATAC, NOP58, METTL14, H3C15, GTF2A2, NLE1, BANP, TOMM40, BORA, SRCAP, LSM4, RMP64, RBM17, TARDBP, MAD2L2, RPL15, DARS1, NOC4L, POLD1, ERCC2, NAPA,
TICRR, SNRPD3, MNAT1, GNB1L, ZNF830, CCT8, SUPT5H, SYMPK, CENPW, PSMD6, CPSF3, ZNHIT2, NXF1, DDX42, ACACA, DNM2, PPAN, KTI12, NOP9, ACTR6, METTL16, POLR3C, NSMCE1, CMTR1, NAA15,
PCID2, TBCA, SRP72, CCNA2, HNRNPM, RPP30, CKAP5, TAF5, SNAPC4, PMPCB, KRI1, DCTN6, NUBP2, RPL38, STK11, XPO5, EIF3M, TSEN54, AFG2A, PMF1, NSA2, DHX8, TERF2, RPL23A, SPC25,
NMD3, INCENP, RPTOR, RFC5, RPS14, PTK2, DOHH, NCAPG2, DNAJC9, HAUS6, MCM3, CSTF1, HSD17B12, CDCA5, RPL26, COG3, PREB, LETM1, CDC37, AQP7, CINP, EXOSC2, SKA3, LSM6, URM1,
FNTB, MED18, SF3A3, ATP6V1E1, PSMB7, PKM, CENPK, RFT1, STX5, POLR2K, SEC61G, RPLP1, PDAP1, SF3B1, NOP16, RPAP1, RPL37A, SMNDC1, RIOK1, ZBTB11, PSMD3, C19orf53, MED26, ADAT2, OIP5,
PGAM1, DDX24, HSPE1-MOB4, CRNKL1, AFG2B, H2BC11, ZCRB1, ANAPC5, AQR, EEF1A1, YARS2, PPIL4, SNRNP27, CNOT3, DHX15, RBM48, SLC7A6OS, PSMC6, METTL3, DNAJA3, ACTR8, RICTOR, FARSA, PI4KA, BOP1,
THOC5, NRBP1, GFER, CCNK, DCTN2, SNF8, MDN1, SRRM1, EBNA1BP2, PRPF3, EIF2B4, RPP14, RPF2, CDC73, ARPC4, PSMD11, THAP11, VIRMA, RBM39, RRP1, POLR2F, SF3B2, RPL36, FAM25G, BRF1,
POLR3E, HJURP, RBBP6, GEMIN6, TOE1, PGS1, RRS1, CHORDC1, HAUS4, SCD, KRABD5, CYB5B, DDX41, RPS3A, AK6, NUP62, EIF3D, RTF2, RPA2, GOSR2, SRSF11, ZNF207, PDPK1, JAZF1, RPL34,
GRWD1, PCBP1, ELP1, SMG5, CCND1, POLR1E, PLRG1, UPF2, MOCS3, POLR1H, TIMM9, WDR7, POLA2, SMG6, PPP1R8, TLN1, RPAP2, NR2C2AP, TUBGCP4, NPAT, GTF3A, PSMD1, DDX20, NUP88, GPHRA,
UBC, SHQ1, ORC1, THG1L, LSG1, RPN1, EIF4E, PCF11, LSM5, TUBGCP3, DDX59, BCAR1, DDX18, SNRNP70, ESF1, TPX2, NUBP1, UBE2N, TRAPPC5, CACTIN, PPP1R10, FGFR1, DDX51, SPCS3, BUB1B,
TTK, WWTR1, SUPV3L1, MSTO1, TNPO3, YBX1, COG2, CDC6, GTF2H1, NCKAP1, INTS4, USP7, CUL1, DNAJC11, RPL35, GNL2, RBM19, NDC1, RHOA, UFD1, NUP98, SENP6, AGAP6, SGF29, PSMC4,
NHP2, TOMM20, DIS3, BRIX1, GTF3C2, WNK1, NOP14, PRKRA, EIF3H, FASN, EIF6, TIMM29, MYBBP1A, LARS1, NUDC, DDX11, FDXR, YPEL5, CHMP7, RPL6, SRF, EXT2, GTF2A1, EIF2B5, MED22,
DDOST, GTF3C4, CTNNBL1, UBA52, VMA22, VPS13D, IK, HNRNPU, PLK4, DNAAF10, TOPBP1, PLA2G10, CNOT1, UBA3, CCT6A, DNAJC8, UTP3, ZNF492, TELO2, PAF1, NCAPD2, RCL1, DOLK, SMC4, PPIE,
LSM10, MIS12, ZNF559, UQCRH, MAD2L1, LSM3, NPLOC4, ANKRD20A2P, NAE1, EXT1, TBCC, MPHOSPH10, EXOSC7, MEN1, PSMD12, NOL12, COPS8, UPF1, INTS7, MARS2, CTR9, TIMM22, ZNG1B, PSMC1, LTV1,
RHEB, EXOSC1, EIF4G1, CEP131, TIMM44, PAXIP1, EMC7, TAF1B, POP1, NFYC, GPS1, PSMD2, HDAC3, SUGP1, NUP160, ATP6V1C1, PPRC1, SON, NBAS, RBBP8, TMED2, TSPYL5, ATP5F1D, H2BC4, PRPF4,
PSMB1, RGPD6, INTS1, TTI1, DCTN3, PPP1R2, SKIC8, ESS2, GTF2F2, TUBGCP5, NCAPH, CSTF3, PPIL2, PNKP, EEF1G, NDUFAB1, RPS7, GNL3, IPO9, GET1, TSEN2, SETD1A, SLC35B1, VMP1, POLD2,
RRP7A, ORC3, SF3B6, PPP2CA, NOL11, KAT5, SRP14, CCNH, ZC3H18, GRPEL1, CEBPZ, MFN2, SRSF10, ACTR1A, DNM1L, CHMP3, ZC3H8, GJA3, H2BC14, TXNL4B, TMED7, PTPN11, GGTLC2, DPH1, GTF2H2C,
MCMBP, DPH2, HIRA, FMC1-LUC7L2, ADAT3, TAF10, THOC1, TMEM258, TUBA1C, SASS6, UTP18, TPI1, PPP1R11, BUB1, FOXC2, TAF8, SRP9, RTRAF, PIK3R1, RPL17-C18orf32, TPRKB, CHMP4B, RPN2, TPT1, RPP25L,
MRPS21, GET3, GEMIN4, METAP2, TRAIP, SRFBP1, KDM8, PFN1, SMARCA5, ILK, TAF2, TAF7, ST20-MTHFS, MRPL57, MRPL21, RIC1, ORC5, PDE4DIP, MGAT1, EPN3, PRPF40A, BCL2L1, SMC6, ARGLU1, ATR,
EFL1, SKA1, RPS21, MAU2, TIMM23, HYPK, GTF2E2, PSMC2, INTS8, THOC3, METTL1, PCYT1A, SPDL1, CCNB1, DHX36, NAA25, CCDC86, UTP25, SYF2, CCDC174, PPP1R7, CNN2, IPO13, SSB, ZBTB17,
DR1, BCLAF1, ARPC3, MRPL4, GTF3C5, RRP15, GALP, RPSA, EP400, POP7, COG4, MRPL33, SNUPN, ABCF1, NUP155, IPO11, TIMM13, YAE1, TSG101, DDX21, HAMP, MFAP1, XRCC5, HEMK2, FBXO5,
GAB1, PPP1CB, PAXBP1, CENPT, CFDP1, ITGB5, LSM11, GBF1, PSMD8, CXXC1, VPS72, NSMCE3, NUCLEOLIN, TEDC1, ZNHIT3, LENG8, NAPG, TPR, WDR25, ZNF574, RBM28, VPS4A, SPCS2, WDR4, PWP1,
CHD1, MTPAP, ZNF442, COP1, PELO, CDK2, RNF8, STX18, UTP23, CCAR1, NOPCHAP1, INTS5, DDX23, CTU1, GTF3C1, USE1, TRMT5, FBXO42, ISG20L2, DCTN4, WDR70, NUP54, CDC40, NFYB, HSCB,
PSMG3, FZR1, MRPL10, ATP6V1D, H2BC13, MED1, USF2, RIOK2, SPATA31A6, NOC2L, CPSF6, UNC50, PIK3C3, CHTF8, TUBB8, MED24, IFITM3, ATF4, CHCHD1, ANAPC10, CENPA, CCT7, SEC61B, ANAPC13, RPAP3,
ARPC2, DCLRE1B, DYRK1A, TAF3, TUBGCP6, EIF3F, MCM3AP, NOLC1, MED29, ANAPC15, FIP1L1, PAGR1, TNS3, TTI2, CBX1, NUP107, CDK11A, MEPCE, CFAP20, UBE2H, TFIP11, COG8, SMN2, MAGOH, POLR2H,
VHL, EWSR1, POLR1F, DDX19A, ERCC3, ALYREF, MZT1, ACTR3, SARS2, SNIP1, POLR3D, SDAD1, LRRC37A3, RMI1, NFE2L2, NOP53, C9orf78, RAD51D, ROMO1, COG7, RNF40, EIF1, CDAN1, RNF4, RPS27,
OTOP1, VPS51, SKP1, GABPA, E4F1, RPL7L1, RARS1, 729574, BPTF, MED20, TSEN34, SPTSSA, UBE2S, DHX9, RBM42, NOL7, DDX1, ATP6V1H, VMA12, PNN, PPARGC1B, HAUS8, THAP12, PRDM10, KATNB1,
H3C13, POTEG, CPD, RAD51, BRD2, ZRANB2, SPRTN, ARFRP1, KDM2A, COPS4, NOTCH2NLA, NDE1, GOLGA6A, BAP1, SDC1, CDK6, HOXD13, RBMXL1, DDX6, MRTO4, EIF5B, NUP35, YY1, NAA20, EIF4B,
ATP5F1E, CENPE, YRDC, CENPC, KANSL1, TGS1, OR1J1, TARS2, GEMIN7, HMGN2, NAF1, MED21, EXOC5, CLTC, NPIPA1, BARD1, NUP214, LIMS1, ZNHIT6, TIPIN, SAMM50, ACTR1B, TICAM2, FGF10, ZFP90,
DIMT1, MRPS12, MRE11, STIL, SRRT, SEM1, PPP1CA, SMC5, USPL1, CTDNEP1, JUN, MED9, EEF2KMT, PKN2, SART1, SRP19, CWC27, UBR5, UBE2L3, GPI, PARS2, ZNF254, WDR26, FURIN, POP4,
SIN3A, HAUS3, PDCD6IP, EXOSC3, CLSPN, OR7A10, EARS2, GTF2H3, TMEM165, SAMD4B, CENPP, LINC03124, NBPF3, CSNK2A1, MRPL38, ATP1A1, RUMY2, MRPL43, STRAP, SKP2, TAF12, MST1, ALG1L1P, TPP2, WSCD2,
C19orf25, CEP55, GPC1, PI4KB, ATRIP, RTTN, YEATS2, FXN, MRGBP, SMARCE1, SLU7, RAB10, NPIPA5, KRTAP5-7, FAM86B1, FOXD4L6, NELFA, AGAP5, TEX10, PFDN1, SREBF2, ATP5F1B, UBE2G2, TOP1, KIF2C,
RFC4, CRIPTO, NBEAL1, TTF2, ZNG1C, ZSCAN20, SPRING1, TTC1, UTP6, EEF1B2, TGFBRAP1, ZFP69B, AKIRIN2, NUCB1, BRCA1, AARS2, ATP5MF, H2AC12, PTPN23, NSMCE2, OSTC, PFDN5, USP39, DPH5, RAB5C,
OR2T3, LCE1C, BRK1, DOCK10, TRA2B, TFAM, UTP11, MRPL53, NKAPD1, SERBP1, LIN9, RPL30, SEC16A, PPA2, MRPS6, ELP4, BDP1, CRAMP1, OR5K2, WDR33, FTSJ3, ABT1, MRPS18A, CHMP5, PSD4,
SFSWAP, C1QTNF4, URB2, OR4F4, ACTR5, ACLY, BNIP1, DDX19B, NSL1, RPL13A, NDUFS5, CYFIP1, SUPT4H1, H3-3A, POLRMT, DEK, PTPMT1, DCTN1, THOC6, PHAX, SQSTM1, SUMO2, RSU1, NUP153, RPS19BP1,
STARD7, ATP5F1C, TAF1A, CARM1, PIK3CA, RNF20, MRPL27, PPIH, ZNF407, YPEL3, MANF, TBCE, MYADM, GTF2H2, MED7, RPF1, ATP5ME, RINT1, TUBA1B, NPIPB5, NUDT4, MRPL34, MRPL28, RPL36AL, RGP1,
ZNHIT1, FKBP3, MAPKAP1, KIF14, PNPT1, GTF3C3, MRPL39, ETFB, MRPS23, TUBA1A, MRPS9, UQCRC2, MRPL45, NOM1, RCC1L, UBE2C, PPM1E, TRMT61A, TAF6L, CEP43, SEC63, COG1, CMPK1, TP53RK, STT3B,
CCDC59, EMC6, PTCD3, BCAS2, EXOC7, UQCRFS1, PYM1, RAD9A, KLC2, H2AZ1, SUDS3, PPP6C, RELA, INTS2, SPDYE1, NOL8, FNTA, PIGO, AAMP, PRKAR1A, OR7D4, JMJD6, SLC25A28, SURF6, OR7A17,
GLRX3, LEMD2, RARS2, AASDHPPT, ITGB3, RANBP2, ELOB, REV3L, MRPS27, DDX5, PDS5A, H2AC13, HLA-C, MYO1H, GABPB1, PRORP, H2AC20, IFT70A, ORC4, VRK1, OR8D1, DET1, RPP38, VEZT, MRPL14,
ARRB1, PSMG2, LIN52, EXTL3, ICE2, MRPL55, ZNF382, GAR1, HARS2, NELFCD, MYH9, NCOA4, GOLGA8K, RPS5, SOS1, SLC25A26, ZNF253, FNBP4, COA7, MRPS14, RNPS1, CFLAR, OLFML3, IFITM2, GSTT2B,
GFM1, BTF3, MRPL16, MET, ZNF273, PPP1R15B, ZCCHC9, GSDMA, TSSK3, SOD2, HSPA8, RPL41, ANLN, CRK, GGNBP2, FAM32A, TNNT2, RPL29, SLC7A8, CYCS, ADRM1, TWNK, ATP5F1A, DDX52, MRPL49,
SLC39A5, TUBB4A, EXOSC9, USP10, KRTAP4-2, ABHD11, TRAPPC13, DPH6, EXOC4, INO80B, TMED8, MBD3L2, SEPTIN9, RSRC2, DNLZ, PTDSS1, WBP1L, EDAR, SRPRB, KLHL11, CSNK1A1, RBAK-RBAKDN, OR1J4, MRPL12, DSCR4,
INS, PPIA, HSP90B1, MRPS16, TAF5L, PGD, ZNG1E, RAD51C, RAB18, CENPH, NGDN, PSME1, NBPF11, SSBP3, SREBF1, WTAP, PPAN-P2RY11, LIN54, STRIP1, PIGV, H2BC18, TBC1D3B, KCNC3, HSF1, HOXD11,
COX7C, CEP192, RPL28, ELOVL1, FSAF1, NPIPB6, TMEM127, SCNM1, PCNX3, PIK3R4, PDCL3, SP3, H2BC6, IDI2, TMED10, B3GAT3, MAD2L1BP, RPE, SPTLC1, EPOP, YTHDC1, ATP5PB, NDUFA11, MRPS7, CLASRP,
DDX46, LRRC37B, ZNF763, BAZ1B, LARS2, CREBBP, TADA2B, DNMT1, FOSL1, OR2T5, CHTF18, ZNF236, MRPL9, GPX4, DTYMK, LURAP1L, WASF2, ATP6V0D1, AKR7A3, GTF2F1, DNTTIP2, ARF4, MRPL54, VARS2, SYT1,
DENR, TECR, U2SURP, POLE3, PRODH2, MOG, CHMP1A, MRPL20, CLCC1, B3GALT6, EXOC3, RRP9, NUMBL, SDHD, ABHD17A, ZNF317, PNO1, C1QBP, CENPL, MKNK1, ELMO2, EMC4, ZW10, RANBP3, NPM1,
GOLGA6L1, CADM4, SIGLEC14, GYS1, POT1, STAT5A, RRP36, DHX38, TADA3, EIF5AL1, HOMER3, PRPF18, HCRTR1, GMPPB, STON1-GTF2A1L, MED28, SUGT1, STRN, ARPC4-TTLL3, SOX15, CHGA, HNRNPA2B1, DLG5, UROD, SUCO,
LSM12, PARN, SEPHS1, PALB2, TRIO, H2AC4, DSN1, ELAVL1, CDC20B, ARMC6, PDZK1IP1, KRT10, GRAMD1A, NDST1, EMC2, FARS2, SET, KMT2B, TADA1, LRPPRC, EXOC1, MRPL15, MAEA, SRRM2, KMT5A,
CEP85, ZNF468, EIF4G2, LARP1, DAP3, CMKLR1, CMIP, ING3, MAP2K7, ZNF816-ZNF321P, RGPD4, MRPS26, KIF18B, PDCD5, NDUFB6, PDK2, ZNF687, NSUN4, VCL, H2BC15, NUMA1, PGAP2, CIT, TEDC2, CNEP1R1,
SAP130, SCAF4, MGRN1, DERL2, MED16, WDR36, FDPS, KLF7, RXRA, BHMT2, TCOF1, ZFP1, PIP5K1A, NASP, BRD8, CXCL14, MPHOSPH6, GCN1, NPB, TEAD1, PPP1R15A, TBP, DPPA5, TSC22D2, PDCD7,
DHX16, DOT1L, PRAMEF6, GABARAP, CCDC9, KANSL2, MRPS35, ZNF676, MCRS1, GOLGA8R, CCDC6, SP2, LSP1, MRPS10, ANKRD36, SPAG5, E2F6, CYP2A13, PPY, FGFR1OP2, RHOQ, CS, IFNLR1, WDR83OS, ASF1B,
MRPS5, F2R, CPNE7, CDYL, TRMT6, UFM1, ZDHHC7, PRKAR2A, RNF14, BUD13, DHX29, MRPS24, SRPRA, AAAS, POLG2, ATXN10, EDC4, WDR46, HECTD2, POLR1G, GIGYF1, RABL2A, OR1D2, UBXN4, XYLT2
